CPC015 NPC 24H-nonoxynol-9-10.0
Homo sapiens, Enrichr library LINCS L1000 Chem Pert

Set type: genes differentially expressed after treatment with a drug or compound
Resource: https://clue.io/

Up-regulated or higher (100):
- ACAA2 (acetyl-CoA acyltransferase 2)
- ACO2 (aconitase 2)
- ADAM10 (ADAM metallopeptidase domain 10)
- ADCY2 (adenylate cyclase 2)
- ADH5 (alcohol dehydrogenase 5 (class III), chi polypeptide)
- ADK (adenosine kinase)
- AGK (acylglycerol kinase)
- AKAP13 (A-kinase anchoring protein 13)
- ALDH1L1 (aldehyde dehydrogenase 1 family member L1)
- AMZ2 (archaelysin family metallopeptidase 2)
- ANKRD12 (ankyrin repeat domain 12)
- ANP32A (acidic nuclear phosphoprotein 32 family member A)
- AOX1 (aldehyde oxidase 1)
- AP2S1 (adaptor related protein complex 2 subunit sigma 1)
- APMAP (adipocyte plasma membrane associated protein)
- ARF6 (ARF GTPase 6)
- ARID5A (AT-rich interaction domain 5A)
- ASRGL1 (asparaginase and isoaspartyl peptidase 1)
- ASS1 (argininosuccinate synthase 1)
- B4GALT4 (beta-1,4-galactosyltransferase 4)
- BABAM2 (BRISC and BRCA1 A complex member 2)
- BAX (BCL2 associated X, apoptosis regulator)
- BCR (BCR activator of RhoGEF and GTPase)
- C5 (complement C5)
- CBLL1 (Cbl proto-oncogene like 1)
- CCKBR (cholecystokinin B receptor)
- CCL25 (C-C motif chemokine ligand 25)
- CCL4 (C-C motif chemokine ligand 4)
- CD40 (CD40 molecule)
- CD55 (CD55 molecule (Cromer blood group))
- CD81 (CD81 molecule)
- CDC14B (cell division cycle 14B)
- CDC42EP1 (CDC42 effector protein 1)
- CDH3 (cadherin 3)
- CDHR1 (cadherin related family member 1)
- CEP76 (centrosomal protein 76)
- CHRNA9 (cholinergic receptor nicotinic alpha 9 subunit)
- CLTA (clathrin light chain A)
- COG2 (component of oligomeric golgi complex 2)
- COL8A2 (collagen type VIII alpha 2 chain)
- CPA4 (carboxypeptidase A4)
- CROCC (ciliary rootlet coiled-coil, rootletin)
- CRTC1 (CREB regulated transcription coactivator 1)
- CTF1 (cardiotrophin 1)
- CYP2J2 (cytochrome P450 family 2 subfamily J member 2)
- CYP2W1 (cytochrome P450 family 2 subfamily W member 1)
- DCAF10 (DDB1 and CUL4 associated factor 10)
- DIAPH1 (diaphanous related formin 1)
- DNAH9 (dynein axonemal heavy chain 9)
- DRD2 (dopamine receptor D2)
- DTL (denticleless E3 ubiquitin protein ligase adapter)
- DYNC2LI1 (dynein cytoplasmic 2 light intermediate chain 1)
- DYRK1B (dual specificity tyrosine phosphorylation regulated kinase 1B)
- ERLIN1 (ER lipid raft associated 1)
- FBXL6 (F-box and leucine rich repeat protein 6)
- GPC1 (glypican 1)
- GREM2 (gremlin 2, DAN family BMP antagonist)
- GRID2 (glutamate ionotropic receptor delta type subunit 2)
- GTPBP1 (GTP binding protein 1)
- GTSE1 (G2 and S-phase expressed 1)
- GUSBP11 (GUSB pseudogene 11)
- GYS1 (glycogen synthase 1)
- HHLA1 (HHLA1 neighbor of OC90)
- HLA-DRA (major histocompatibility complex, class II, DR alpha)
- IGFBP1 (insulin like growth factor binding protein 1)
- IL6ST (interleukin 6 cytokine family signal transducer)
- ITGA10 (integrin subunit alpha 10)
- JUN (Jun proto-oncogene, AP-1 transcription factor subunit)
- KANSL1L (KAT8 regulatory NSL complex subunit 1 like)
- KAT7 (lysine acetyltransferase 7)
- MAIP1 (matrix AAA peptidase interacting protein 1)
- MMP1 (matrix metallopeptidase 1)
- MNAT1 (MNAT1 component of CDK activating kinase)
- MPC2 (mitochondrial pyruvate carrier 2)
- MVB12B (multivesicular body subunit 12B)
- NFX1 (nuclear transcription factor, X-box binding 1)
- NOP14-AS1 (NOP14 antisense RNA 1)
- OGT (O-linked N-acetylglucosamine (GlcNAc) transferase)
- PCDH7 (protocadherin 7)
- PMAIP1 (phorbol-12-myristate-13-acetate-induced protein 1)
- PPARG (peroxisome proliferator activated receptor gamma)
- PRKAG2 (protein kinase AMP-activated non-catalytic subunit gamma 2)
- PTK2B (protein tyrosine kinase 2 beta)
- RBM15B (RNA binding motif protein 15B)
- RRP8 (ribosomal RNA processing 8)
- SLC27A3 (solute carrier family 27 member 3)
- SMC1A (structural maintenance of chromosomes 1A)
- SNCA (synuclein alpha)
- STXBP2 (syntaxin binding protein 2)
- SYNGR3 (synaptogyrin 3)
- THAP11 (THAP domain containing 11)
- TMEM230 (transmembrane protein 230)
- TRAP1 (TNF receptor associated protein 1)
- TRIM13 (tripartite motif containing 13)
- UBE2C (ubiquitin conjugating enzyme E2 C)
- UBQLN2 (ubiquilin 2)
- VAPB (VAMP associated protein B and C)
- VIPAS39 (VPS33B interacting protein, apical-basolateral polarity regulator, spe-39 homolog)
- VWA7 (von Willebrand factor A domain containing 7)
- XPNPEP3 (X-prolyl aminopeptidase 3)

Down-regulated or lower (43):
- ADA (adenosine deaminase)
- ALDH9A1 (aldehyde dehydrogenase 9 family member A1)
- ALDOA (aldolase, fructose-bisphosphate A)
- APOE (apolipoprotein E)
- ARSD (arylsulfatase D)
- ASB8 (ankyrin repeat and SOCS box containing 8)
- ATP2B3 (ATPase plasma membrane Ca2+ transporting 3)
- AURKA (aurora kinase A)
- BCL6 (BCL6 transcription repressor)
- BHLHE40 (basic helix-loop-helix family member e40)
- C6orf62 (chromosome 6 open reading frame 62)
- CA4 (carbonic anhydrase 4)
- CALCRL (calcitonin receptor like receptor)
- CALU (calumenin)
- CAPN10 (calpain 10)
- CDK10 (cyclin dependent kinase 10)
- CLEC1B (C-type lectin domain family 1 member B)
- COLGALT2 (collagen beta(1-O)galactosyltransferase 2)
- COX5B (cytochrome c oxidase subunit 5B)
- CTAG2 (cancer/testis antigen 2)
- CYP1A2 (cytochrome P450 family 1 subfamily A member 2)
- DDX18 (DEAD-box helicase 18)
- DHRS2 (dehydrogenase/reductase 2)
- ELF4 (E74 like ETS transcription factor 4)
- GNAS (GNAS complex locus)
- H2AC6 (H2A clustered histone 6)
- HDAC6 (histone deacetylase 6)
- HNRNPH2 (heterogeneous nuclear ribonucleoprotein H2)
- IKBKE (inhibitor of nuclear factor kappa B kinase subunit epsilon)
- KAZALD1 (Kazal type serine peptidase inhibitor domain 1)
- KIFBP (kinesin family binding protein)
- NALF2 (NALCN channel auxiliary factor 2)
- PIP4K2B (phosphatidylinositol-5-phosphate 4-kinase type 2 beta)
- PRPF18 (pre-mRNA processing factor 18)
- RAB31 (RAB31, member RAS oncogene family)
- RABEPK (Rab9 effector protein with kelch motifs)
- RB1 (RB transcriptional corepressor 1)
- SACK1E (scaffolding CK1 anchoring protein E)
- TGFBR2 (transforming growth factor beta receptor 2)
- TIMM10B (translocase of inner mitochondrial membrane 10B)
- TRAM2 (translocation associated membrane protein 2)
- ZNF148 (zinc finger protein 148)
- ZNF862 (zinc finger protein 862)
